Gene list: CPC014 A549 24H-s1017-10.0
Species: Homo sapiens
Database: Enrichr library LINCS L1000 Chem Pert
Set type: genes differentially expressed after treatment with a drug or compound
Resource: https://clue.io/

Up-regulated or higher (73):
PPP1R9A, GUF1, METTL4, SCCPDH, TRIM13, CDK2, GMNN, NIPSNAP1, APEH, ATN1, DTL, CRB1, DNM1L, CA12, FRS2, CIZ1, ASMTL, FBXO24, ABL1, HK1, CBLL1, CBFA2T2, CD80, DSG2, GNB5,
L1CAM, CHCHD7, APOBEC3A, CLTA, RTN3, ITGA8, ITIH4, ESR1, CDO1, STK10, CDK1, CLCNKB, BATF, CASKIN2, ALDOA, SHTN1, NOC2L, GHR, RPAP1, BTF3P11, CAV3, NAXD, AOX1, TGFBR2, CELF3,
CHRDL1, PROS1, HSPA1L, ERG28, ALDH9A1, ALMS1, CEP164, CDC20, NOS3, WSB1, AAK1, PMAIP1, CAV2, EP400, DNAJC9, CFAP45, CASP6, ETV2, MISP, HERC5, TDRD3, FRZB, NOTCH1

Down-regulated or lower (86):
ACTB FRAT2 AVL9 CLDN9 PPIB MAPKAPK5 PSME2 NOP14-AS1 TFDP1 OXCT1 KIFBP CHD8 POU4F2 CTDP1 IKBKE HMGCR ADCK2 TOR1A AMIGO2 ADAM3A ASB1 PGRMC1 FAM149B1 ADAM5 APAF1
CIAO3 SH3BP5 ESS2 CD7 CES3 PARP2 ACSBG1 ALDH3A1 FRAT1 C2CD2 PPID GRK3 DICER1 CALU GMIP JMJD6 CD47 RAB4A CACNA1I H2AC8 KCNQ2 CD84 DUSP3 REX1BD HAMP
DAXX LAGE3 BTC CHD7 CD86 DEGS1 AURKA ANXA2 ATP6V1D CDC14B PIGB ZNF862 PTPN13 ESRRA CD320 CDKL5 DKK3 ADSS2 STAT5B HCG4 ATP5MJ CLSTN1 BTN3A1 AGXT DEPDC5
THAP11 ARMC8 ATP2C1 AMPH GABRR2 LSR MYL9 CLN3 NALF2 GFI1B H2BC5
